Set: CPC009 HA1E 6H-BRD-K26304855-10.0
Species: Homo sapiens
Database: Enrichr library LINCS L1000 Chem Pert
Set type: genes differentially expressed after treatment with a drug or compound
Resource: https://clue.io/

Up-regulated or higher (118):
AAK1, ABCE1, ACSF2, ADAP1, AGRN, ALDH9A1, ALDOA, AP1M2, APOA1, APOBEC3A, ARL4A, ASB4, ASCL1, ATG4A, ATG9A, ATP2B2, ATP6V0A1, BMAL1, C14orf93, CAPZA2, CASP1, CCHCR1, CCL18, CFAP68, CHCHD7,
CLEC1B, COLGALT2, CYP1A2, DCUN1D4, DNTTIP2, DUSP7, EDA2R, EID1, EIF4B, ELAVL4, EPS8L2, FRMPD1, HLF, HLTF, IFI44L, IFT122, IGF2R, IL16, IL21R, IL27RA, IL6ST, IQCH, ITCH, ITGA2B, ITGB2,
ITSN1, KATNA1, KBTBD11, KCNQ1, KRT5, L1CAM, LCN2, LHCGR, MAPKBP1, MOG, NABP2, NCKAP1, NPEPL1, NPHS1, NPHS2, NQO2, NR0B1, NR0B2, NR3C1, NR3C2, NRXN3, NTRK2, OGT, P2RY13, PAH,
PHC1, PKLR, PLEKHH3, PLXNA1, PPIB, PPIC, PPID, PPP1R14B, PPP1R3A, PPP1R7, PPP2R5D, PRPF18, PTPN13, PWP1, RBMX, REEP4, RFNG, RGS5, RNF19B, RPA1, RPL18, RREB1, SASH3, SLC26A1, SMYD3,
SOX11, TESK1, TFEB, TG, TGM1, TGM2, UTP14A, WASHC3, WNT7A, WSB2, YRDC, ZFAND5, ZNF783, ZNF787, ZNF79, ZNHIT2, ZNHIT3, ZNHIT6

Down-regulated or lower (147):
TALDO1, RAB3GAP1, CDC42BPA, BMP15, ASB1, CASP3, KLHL21, CALCA, CASP6, MAPKAPK2, EIF2B1, ARID5B, GET1, JADE2, MNAT1, NNT, ANGPTL2, BABAM2, CALU, STAT5B, CSNK2A1, CCNL1, ARHGAP25, FDFT1, DEPDC5,
ASMTL-AS1, BCAT2, DNAJA3, PSMD2, ALOX12, TCERG1, DPYSL3, EIF4A1, AICDA, CEP135, BCR, FUBP1, ATP2B4, BRD4, COL4A3, COL5A1, RECK, CHD7, CCND3, CCNT2, ATPAF2, AKIRIN2-AS1, CHIC2, DUS1L, FTCD,
CREBBP, GNAS, CYLD, NPC1, RXYLT1, EDA, CTRL, CYP3A43, GYG2, COL8A1, CD7, TANC2, SMNDC1, STAT3, PIGF, DNAI2, FGFR2, DLK1, DSCR4, FOXP3, OXA1L, ATP9A, DAXX, AKR1A1, ARID3B,
DR1, ATP6AP2, TWF2, MYL9, EGFR, ZNF586, CELSR1, HSPH1, BSPRY, C3, LMX1B, CTTN, CEP85, CACNB1, AGRP, ARMCX6, ADAM11, DAZAP1, GJB1, DDIT4, SH3BP5, CSGALNACT2, DDX49, BCL7A, EED,
GLUL, HYOU1, CHI3L1, AASDHPPT, APRT, GADD45A, LIPA, CD47, AIPL1, SQOR, GP2, ABCD2, NOSIP, GNA12, BAD, AMDHD2, FAM149B1, ARAP2, TP53BP1, PTK2B, GML, ANXA11, GINS3, TSR3, KIF14,
ANKRD27, METRN, CLDN11, COL6A1, FAM13A, CREB3L2, CCN2, FERMT2, JMJD6, GABRA5, RHOV, TFDP1, MELK, ARHGAP26, CD28, HIKESHI, KHDC4, CRB1, CD6, ATXN7L1, AASS, AAGAB
